Organism: Homo sapiens
Source: Enrichr library LINCS L1000 Chem Pert
Set type: genes differentially expressed after treatment with a drug or compound
Resource: https://clue.io/

Up-regulated or higher (20):
- PTK2B (protein tyrosine kinase 2 beta)
- PMM2 (phosphomannomutase 2)
- BMP15 (bone morphogenetic protein 15)
- ODR4 (odr-4 GPCR localization factor homolog)
- BNC2 (basonuclin zinc finger protein 2)
- CCND3 (cyclin D3)
- SYNGR3 (synaptogyrin 3)
- CD4 (CD4 molecule)
- ERG28 (ergosterol biosynthesis 28 homolog)
- P4HA2 (prolyl 4-hydroxylase subunit alpha 2)
- CACTIN (cactin, spliceosome C complex subunit)
- GPD2 (glycerol-3-phosphate dehydrogenase 2)
- ARL15 (ARF like GTPase 15)
- FAM184A (family with sequence similarity 184 member A)
- BABAM2 (BRISC and BRCA1 A complex member 2)
- DR1 (down-regulator of transcription 1)
- ASF1B (anti-silencing function 1B histone chaperone)
- EI24 (EI24 autophagy associated transmembrane protein)
- CREBL2 (cAMP responsive element binding protein like 2)
- ERAP1 (endoplasmic reticulum aminopeptidase 1)

Down-regulated or lower (39):
- AKT1 (AKT serine/threonine kinase 1)
- ALDH3B1 (aldehyde dehydrogenase 3 family member B1)
- ATF4 (activating transcription factor 4)
- ATP6V0C (ATPase H+ transporting V0 subunit c)
- BCLAF1 (BCL2 associated transcription factor 1)
- BMAL1 (basic helix-loop-helix ARNT like 1)
- C11orf71 (chromosome 11 open reading frame 71)
- CALM1 (calmodulin 1)
- CBLL1 (Cbl proto-oncogene like 1)
- CD52 (CD52 molecule)
- CDKN1A (cyclin dependent kinase inhibitor 1A)
- CDKN2D (cyclin dependent kinase inhibitor 2D)
- CHRNA4 (cholinergic receptor nicotinic alpha 4 subunit)
- CHST7 (carbohydrate sulfotransferase 7)
- CLCNKB (chloride voltage-gated channel Kb)
- COLGALT2 (collagen beta(1-O)galactosyltransferase 2)
- CR2 (complement C3d receptor 2)
- CTRB2 (chymotrypsinogen B2)
- DCAF11 (DDB1 and CUL4 associated factor 11)
- DNASE2 (deoxyribonuclease 2, lysosomal)
- EPS8L2 (EPS8 signaling adaptor L2)
- FZD7 (frizzled class receptor 7)
- GUF1 (GTP binding elongation factor GUF1)
- GZMK (granzyme K)
- HSPA1L (heat shock protein family A (Hsp70) member 1 like)
- IFNGR1 (interferon gamma receptor 1)
- ITGA10 (integrin subunit alpha 10)
- JUN (Jun proto-oncogene, AP-1 transcription factor subunit)
- MICOS10P1 (MICOS10 pseudogene 1)
- NAV2 (neuron navigator 2)
- PIGB (phosphatidylinositol glycan anchor biosynthesis class B)
- POP4 (POP4 ribonuclease P/MRP subunit)
- PPFIBP2 (PPFIB scaffold protein 2)
- PPIA (peptidylprolyl isomerase A)
- PRCP (prolylcarboxypeptidase)
- RADX (RPA1 related single stranded DNA binding protein, X-linked)
- SLC29A1 (solute carrier family 29 member 1 (Augustine blood group))
- SMYD3 (SET and MYND domain containing 3)
- THAP11 (THAP domain containing 11)

Gene set: CPC013 SKB 24H-BRD-K09854848-10.0
